A549 DIVALPROEX SODIUM 10NM 24H
Homo sapiens, Enrichr library Sciplex Drug Perturbation Signatures 2025

Set type: genes differentially expressed after treatment with a drug or compound
Resource: https://jaspar.elixir.no/

Up-regulated or higher (500):
NHSL1 FBXO17 PLEC SLC7A11 RTRAF PRKD1 AGR2 RPL23 ALDH7A1 TPM4 FLNB BCAS1 BORCS5 OPN3 PSME3IP1 RPS9 ANAPC1 ZNF367 XPO1 SPAST GRIPAP1 DPEP2 RBM47 CTPS1 PPP1R12A
SLC22A23 ARHGAP35 CCDC91 ATP5MJ PSMD11 CENPK ARHGAP44 PRDX1 RESF1 NOSTRIN PTPRM GALNT15 NUP62 IDH3B EVA1C FLNA ULK2 SCARB1 ARPC3 AKR1B10 POLR1A RABGAP1L PTPRJ ASH1L TTC23
RAPH1 PRPF6 CDK5RAP2 NARS2 ZNF791 WDR62 ZDHHC13 NUCB1 BCL3 SLC38A1 RSF1 RHOBTB1 SLC2A1 FBXL3 AKR1C1 FOSL1 MRTFB UBC GRAMD1B SIK2 TEAD1 RPS24 BRD7 DHX34 PARVB
NOTCH3 ADD1 AP1S3 USP37 PUS10 BARD1 MPP3 SETX ASTN2 ZNF782 EEF1D ITGB5 GDI2 YWHAB TCF12 MAPKAP1 SLC7A5 ERGIC2 CD99L2 ZSWIM9 CDR2L RRM2 EIF5B TPM2 STK38
BMPR1B SMG6 ATP13A2 BMS1 KMT2E ZKSCAN1 GCLM RECK PDE3A ZFHX3 NUMA1 DNM1L RRBP1 RTN4 MCM4 PGRMC2 H3-3B POLD2 TACR1 TJP1 MBTPS1 TMEM135 PIGU ZNF236 MRPS18A
HJURP MGST1 ELK4 SLC19A2 RPL19 SEC31A TEX264 MEGF8 COXFA4 CASK EEIG1 ATRX TNRC18 UBAP2 CDIN1 TM4SF20 FBXL5 STAG2 SLC35F5 SMC3 XRCC6 TTC1 MAP2K1 ZNF609 MAP7
NDUFS1 TMEM9B SPTAN1 MRPL13 HSPG2 PNPLA2 ABCC2 TNFRSF1A HSP90AB1 RPL27 EIF4B ZNFX1 UQCRC1 TFRC ADGRL2 SMYD3 SLC25A13 CHN1 SPINDOC SPATS2L QARS1 ATP5F1B GPRC5A LRRC8A KIF3B
LYPLA1 ATXN7L1 ARHGAP18 HECTD1 PIGN STAT3 BRF1 ATP1B1 ANKLE2 AHSA1 MUC5B OGT ZNF346 PRP4K IPO9 RPRD2 SFMBT1 PTPRS TFCP2 MTHFD1 CHD9 TAF1 COL5A2 UTP4 EIF4G1
NPAS2 AMBRA1 ACTN4 TLN1 EPB41L1 EMP3 TBC1D15 MISP LHFPL2 SLC35F6 RBM25 ARHGAP21 KHDRBS1 THRAP3 SPTBN1 MLLT10 TMEM62 BSG SPOPL NCOA3 SYNE2 SLC30A5 CAPNS1 AUP1 MOB1B
GOLGA1 LOC112694756 SFPQ ACTN1 CLASP2 DYM HABP4 SIN3A LIN9 MAP1B ZRANB3 CRTAP IP6K2 IKBIP SEC23IP KIAA1671 SQLE MAP3K5 DYNC1H1 PLA2G4A ATG9A CPEB2 UBE2H EEF2 JOSD1
FTL INTS2 LPIN1 EGR1 KEAP1 GCNT2 CAPN7 GYS1 NCOR2 CLEC16A ELOF1 ADAM17 SCAF11 ENOSF1 ITGA2 RBM6 COASY TBC1D22A EMC8 TANGO6 SELENOM GSPT1 INTS8 NAMPT HSP90B1
CFAP36 GIT1 SCD HECW2 RPS14 PPHLN1 TNKS CKAP4 POLR2L PKM VKORC1 DNMT1 YLPM1 CAPRIN1 FAU ANKRD44 RNASEH1 AVPI1 HDAC8 GMDS LRRFIP1 ELF2 URB1 LCOR UGDH
ARSJ COPS3 CLIP2 B4GALT1 TNPO1 AHCYL2 SEPTIN9 DMWD PBX1 NEIL3 ELF3 NAPG MRPL41 PDE1A PHF20L1 ACAP2 CENPB NDUFS6 UCHL1 PAQR5 FAF2 CARHSP1 PHACTR2 NUP153 CAPN2
ADNP ACACA NR6A1 HNRNPF UBOX5 MPZ ROCK2 OGDH BNIP2 NME7 GAPDH IGF2R R3HDM1 INO80 TBL1XR1 SLC25A5 WWTR1 IQCB1 LMNA PLEKHB2 RABEP2 PDIA6 COX8A ITSN2 SLC2A3
MYO1E ZDHHC21 FGD4 TMEM165 NQO1 SMG1 CACNA2D1 GIT2 SNRPN TMBIM6 DLG1 ERC1 NR2C2 EPRS1 MANSC1 CENPF ANXA11 TECPR2 LRIG1 ASXL2 PTBP1 UBL4A TBC1D14 CCDC57 GLIS3
ETF1 GTF2I UBE3C FARSB VAC14 CSNK2A2 KDM3B NOP58 POLK BASP1 PLCH1 RHOT1 KPNB1 SCAMP2 PMEPA1 RANBP2 HEBP2 CEACAM6 WASF2 CPLX2 DCAF12 SEC23A CLPTM1 FAM133B UBTD2
EIF2B3 PRKRIP1 FAM168B CACNB4 ATP6V0A1 GGNBP2 RPL7L1 CCDC88A RTF1 SNX1 DDX52 SPTLC2 VASP RAD21 POLE FASN MOB1A ALDH3A1 HDAC7 GPX2 SNRPD3 AGPS PCGF2 TMEM41B PSMB5
AKR1C2 RPL4 VPS13A EIF4G3 ECH1 RPS19 SFXN5 S100A6 CERS6 CATSPERB SYNJ2 ZNF106 PGP PRRC2C PSMB7 CPNE1 SNX5 NCAPD2 CYB561 NDUFAF3 ELOC LRRFIP2 R3HCC1L NCLN RAP1GAP
PFN1 VCL CCNI XRCC2 TMEM120B NRDC ARHGAP11B SMOX ACOT7 RAB10 SUMO2 UBTF PITPNM2 MAN1A2 XBP1 DCP1A NPC1 PDE7B OPA3 ENO1 FXYD5 TRIM28 UBE2Z CREBBP PTGR1
TBX18 TKT HSPH1 CPSF6 CDYL MFSD12 PTP4A1 AGFG1 FAM50A RPL35A CENPP NEO1 S100A10 KRT18 HERC2 CNTN1 NAPEPLD DSTN NAP1L1 ABL2 SLC12A2 COMMD1 KRT8 XIAP C2CD2

Down-regulated or lower (500):
CELF1, MLLT3, USP32, OSBPL10, ADCY8, APP, CYRIB, PARD3, ROCK1, RPN2, NUP214, ARPC2, TTC28, KLF7, MBTPS2, GPC6, PRKRA, KANK1, TMOD3, CSNK1A1, TNFRSF10B, SETD2, ZEB1, DCBLD2, ZNF652,
PDZD8, EHBP1, KYNU, POC1B, FBN2, PGAP1, ARL15, YAP1, ANKRD26, ADCY9, COL4A5, NIPBL, ERC2, DOCK6, CUX1, SPIRE1, BRIP1, PARP4, QRICH1, NTN4, G3BP2, SRRM2, PHF14, ELMO1, CKAP5,
CAMK1D, RPAP2, MAVS, NFIB, SIK3, EFNA5, EXOC4, RALGAPA1, PDE10A, PPP3CA, MACF1, BLTP2, HLTF, CAP1, MED15, MYO18A, TFPI, TOP2A, FKBP5, PTPN12, BICD1, NCOA1, FRK, DAND5, SRSF4,
PM20D1, EPB41L4A, PRKCA, PSMD14, AUTS2, ARHGAP5, TP53BP1, PSMA3, BRD4, DHDDS, FGD6, HGSNAT, PALLD, SRGAP1, SENP6, UBE2D3, ZNF638, USP53, TRPM7, NLN, DENND5B, ADGRV1, PPP2R5C, USP25, NUBPL,
FBXW8, ESYT2, TACC2, TBCA, EZH2, SLX4IP, SH3RF1, MAPK6, CARS1, THSD4, VCAN, SRSF11, TRA2A, POTEF, YEATS2, SPAG9, FN1, HELZ, SDC1, DHX15, DOCK5, TNS3, FSTL4, NCKAP5, SHLD2,
ATOSA, JMJD1C, VSIG10, RBM39, BCAR3, ZFP64, FTH1, SYT1, CDK6, YWHAQ, CDC123, P3H2, TLN2, CNTNAP3B, NPM1, PPP2R5E, METTL15, CCDC6, PSD3, GBE1, CSTPP1, ARB2A, DIS3L2, PLCB1, AKAP13,
THRB, MDN1, SMAD3, SLC35F3, ALDH1A1, PDIA3, RFX7, NFAT5, CFLAR, BICRAL, PAK4, DDX46, MYO1D, OGA, HNRNPU, PDPR, ACYP2, GSK3B, PAN3, EXOC6, HCFC1, SMIM14, CDC25C, MBD5, CANX,
TM9SF3, EIF3I, TMCO1, TNS4, ABCC4, RILPL1, CCND1, RAP1B, PSMD8, DPH6, UBE2K, POM121, MLH3, RBL1, NEDD4, CLNS1A, FBL, BRAF, USP34, EIF2AK2, CUL3, USP9X, TRIM37, RPL27A, RAB1A,
BCAS3, JUP, CNTNAP3, SLC22A3, NCOA6, SIPA1L3, LPP, TMCC1, WASL, PCED1B, PDE4D, RC3H1, RIN2, NBAS, SEMA3C, MBNL1, VKORC1L1, ANXA2, USP36, PHKB, CPLANE1, TTC3, IGBP1, SHTN1, TRNT1,
PDGFD, IQSEC2, HPRT1, ZNF532, RPL13A, ACBD3, RPS6, AGAP1, PTBP3, ARHGAP24, SAE1, TNRC6B, AOPEP, ATP1B3, PPARA, MIA3, XRCC5, MLPH, CLTC, DBF4B, TBC1D16, UBN2, EVI5, ANKRD52, GIGYF2,
EPS8, DENND1A, NIN, DSCAM, ZMAT4, SSH2, KRT7, RPS12, CFH, LRP11, BIRC6, MCU, JPT1, RNF43, CMIP, ACSL3, ANKRD17, DIAPH2, LRMDA, PRKDC, ZSWIM6, CAVIN1, ARMH3, GPHN, TM7SF3,
SVIL, DROSHA, ZC3H7B, FNDC3B, SRBD1, CDC42BPA, SNX4, RNF138, CNKSR3, KANSL1, ARHGAP26, UTRN, GSR, AP3D1, HERC1, HKDC1, RAI14, HERC4, RPL12, TRAPPC12, TAPBP, CHMP4B, AKR1C3, KPNA2, MPG,
SETD1A, USP49, LGR4, PIK3CB, PCDH9, STIM1, GRB14, PPP2R5A, FAM107B, RSPO3, CLIP4, ANKRD11, ECI1, ASCC3, GPATCH2L, ZNF280D, RNF216, HIP1, BDP1, WWOX, ATP8B1, RNF13, LUC7L, ELL2, KIDINS220,
ZBTB20, ANKRD27, UGGT2, THSD7A, H1-10, P4HB, MTUS1, STK39, SF3B1, KDM4C, GPATCH8, CCAR1, SLIT3, CLSTN1, ARHGEF11, SNX29, LRBA, CLASP1, EMSY, KCNT2, FOXO3, GMCL1, RNF38, ASPH, IGSF1,
TAF3, MBTD1, SIPA1L1, GGT1, NUSAP1, SSH1, NSMCE2, TANK, SQSTM1, EIF4G2, USP3, TOR1AIP2, PTK2, CASC3, TAX1BP1, ZFAND3, GEN1, FOXK2, GFPT1, NR3C1, CYP24A1, ZC3H14, IGFBP3, CCT3, NFIA,
TDG, REPS1, ATRN, ARID1B, NKTR, TPR, GABRB3, ALKBH5, DTD1, KRT81, SLC23A1, ANKIB1, CDC50A, SPATS2, WASHC5, VEZT, NDRG3, MSI2, LPGAT1, NRG1, TTC17, MTDH, ZNF292, ACTG1, MGLL,
SUPT5H, FILIP1, PACS2, PRR14L, ZNF518A, CACNA1D, HIPK3, RNASE3, CDC42BPB, TOMM70, BOD1L1, TRPC4AP, PPP2CB, MICAL3, PXDN, ECE1, MKLN1, MFHAS1, CRIM1, ALCAM, ZCCHC7, CTTN, PIAS1, GLYR1, ZC3HAV1,
RB1CC1, TGFB1, NEMF, ITFG1, EIF3A, FOXP1, GPR107, MCPH1, VPS13C, LUC7L3, SEC24A, MARCHF5, CDK12, RLF, VPS53, AKT2, RASSF9, WAC, LRRK1, NUMB, TLK2, ROBO1, UBE2G1, KIFC3, USP22,
NDC1, ATAD2, UBA2, TANC1, ESCO1, ALS2, BICC1, MAP4K3, TCP11L1, DCAF7, GTF2E2, RNF19A, FNDC3A, SPG11, PIP4K2A, PTPRK, FGFR1, UBR1, EZR, CDR2, LSM14A, PPP2R3C, FAT1, PPARG, PAPPA,
TTC7A, ITGAV, FRMD3, FOCAD, SLC38A9, SDCCAG8, HACD3, FAM13B, TSLIG1, NOL10, ICE2, TRIP11, TGIF1, HECTD4, RPS2, ANAPC5, KIF1B, CNKSR2, PTEN, SPIDR, ABCC3, RERE, TPI1, WDR44, CTBP2
